Gene set: RXRB knockdown 96h A375
Species: Homo sapiens
Database: Enrichr library L1000 Kinase and GPCR Perturbations
Set type: genes differentially expressed after knockdown, knockout, mutation or overexpression of the named gene
Resource: https://clue.io/

Up-regulated or higher (300):
A4GNT, ABTB2, ACKR5, ADAM8, ADAMTS6, AGFG1, ANGPT2, ANP32B, ANXA2P2, ARHGAP45, ASCL3, ASNS, ATG3, ATP5PO, AZI2, B3GNT3, BTG2, BTN1A1, BUD31, C14orf93, C8orf44, CA8, CAMSAP2, CAPRIN2, CD101,
CD300C, CDC16, CDC27, CDH7, CDX2, CELF1, CFDP1, CHAT, CHMP1B, CHRM4, CHRNA1, CIAO3, CLN6, CMKLR1, CNOT9, CNR2, CPNE1, CR1, CTLA4, CXXC4, CYRIB, DAPP1, DAXX, DCC, DCLK2,
DDX27, DDX60, DIP2A, DLGAP1, DLGAP2, DOCK3, DOP1B, DR1, DRC3, DSCC1, DSG1, EBLN2, EHF, EIF3M, ELF2, ELP6, EMID1, ENOSF1, EPB41L4A, ETAA1, ETV6, EXPH5, FAM106A, FAM215A, FBXW10B,
FGF16, FKBP15, FOXD2, FOXN2, FPR3, FRYL, FUBP1, GABRA4, GALR3, GAS8-AS1, GCC1, GFOD1, GLI2, GNAI1, GNAT2, GPER1, GPR75, GRM6, GRM8, GRPEL1, GSTM4, H2BC11, H2BC9, HCCS, HCG4B,
HES2, HK2, HOMER3, HSF2BP, IER5, IFNA14, IFNA4, IFT57, IL1B, IL9R, INTS3, IPO7, ITIH3, KCNA1, KCNB2, KCNK2, KCNN4, KIAA1654, KIFC1, KIR2DL4, KLF10, KLHL18, KLHL29, KLRB1, KRT38,
KRTAP2-4, LAD1, LAT2, LATS1, LDLRAD4, LHX2, LINC00328, LINC01587, LLPH, LOC100130741, LOC100131298, LOC100131532, LPO, LRAT, LRTM1, LSM14A, LSM7, LYPD1, LYZL6, MAB21L2, MAB21L4, MAGEB1, MAP1B, MAP3K11, MAPK13,
MARCHF1, MASP2, MCM2, MECOM, MGC2889, MID2, MKNK2, MMP15, MMP24, MOK, MRM3, MRPS10, MTERF3, MTMR3, MTMR8, MTRR, MYC, MYL12A, MYL4, MYT1, NAA40, NAP1L4, NEK4, NFKB2, NKX3-1,
NOL11, NOP16, NOTCH2NLA, NTNG1, OAS2, OBI1, OCLM, OPN1SW, OR10J1, OR2C1, OR6A2, PCDH7, PCDHA9, PCDHGA8, PDLIM3, PDX1, PFDN4, PLAAT2, PNPLA4, POLR1G, POT1, PPP1R12B, PPP1R9A, PRDM11, PREX2,
PRR14L, PRR15L, PSMA7, PTPN14, PUS7, PVT1, RAB38, RABEPK, RASAL2, RBM41, RDH8, RPAP1, RPL23AP32, RREB1, RRP15, RSL24D1, RXRG, RYK, S100A2, SAG, SAMM50, SATB1, SCN8A, SDHD, SGSH,
SH2D3C, SIKE1, SIX6, SLC24A2, SLC5A7, SLC66A3, SLC8A1, SLIRP, SLTM, SNAI2, SNRK, SP4, SPAG11B, SPIDR, SPIN2A, SPINT3, SPOUT1, SPRY2, SPTAN1, SRSF10, SSX1, SUPT20H, SUZ12P1, TAAR2, TAAR3P,
TAF1A, TAF7, TAS2R1, TAS2R3, TBX2, TEP1, THRB, TIAM2, TMEM238L, TMEM8B, TNMD, TPP2, TRAF5, TRAPPC10, TRAPPC12, TRD, TRIB3, TRIM13, TRIM15, TRIM44, TRIP11, TRIP13, TRMT9B, TRPM8, TRPV5,
TTC12, TTC21B, TTLL4, UBE2H, UFL1, USP27X, VAV2, WARS2, WRNIP1, WSCD2, XRCC2, ZC3H15, ZDHHC17, ZFP2, ZKSCAN8, ZMYND8, ZNF12, ZNF195, ZNF221, ZNF222, ZNF224, ZNF292, ZNF442, ZNF652, ZNF79

Down-regulated or lower (300):
AAMDC, AAR2, ABCB1, ABCB9, ABCC9, ABHD10, ACE2, ACO2, ACTR1A, ADCY6, ADD2, AKAP4, AKIRIN2-AS1, AKR1C2, AKR1C3, ALDOAP2, ALPI, ANGPTL3, AP3B2, APLP1, ARF1, ASCC1, ASCC2, ATF6, ATP11A,
B4GALT1, BAG1, BBS4, BEAN1, BFSP1, C5AR2, CACNA1A, CAPN10, CATSPERG, CBL, CCSER2, CCT4, CCZ1, CD160, CD1B, CD3E, CDK10, CDKL1, CEP55, CHEK1, CHRNB1, CIAPIN1, CLEC3B, CNOT1, CNTLN,
CNTNAP2, COG2, COPS8, COX16, COX8A, CTSL, CUL4B, DCAF13, DCTN2, DCTN5, DDX4, DELEC1, DLX6, DNAJA3, DNAJB12, DNASE1L1, DNM1L, DOC2A, DOCK6, DPH5, DRC9, DUSP22, E2F4, EEF1A1, EEF1G,
EGFL7, ELOVL4, ENDOU, EPM2A, ERC2-IT1, ERMAP, FBXO7, FEV, FGF1, FGFR3, FLOT1, FLT3LG, FNTB, FOLH1B, FOXH1, GALNT10, GAPDH, GCGR, GCN1, GCNT2, GDE1, GDI2, GLE1, GLP1R, H2BC13,
HACD3, HADHA, HMGB3, HMOX2, HOXC10, HPN, HS2ST1, HS3ST3B1, HS6ST1, HTR3B, HTR7P1, HYDIN, ID2B, IDUA, IGH, IGHMBP2, IL19, IL21, IL4, INTS14, IRS4, IRX4, ITPKC, JADE2, KCNC3,
KCNJ4, KCNK7, KCNN1, KDM8, KIF17, KIF1A, KIR3DX1, KPTN, KRT23, KRTAP5-9, LAPTM5, LARGE1, LCAT, LLGL1, LMAN1, LOC440792, LRRC14, LTBP2, LYRM9, M6PR, MAGEB3, MAP1A, MAP1LC3C, MAPK1IP1L, MAVS,
MBIP, MEGF8, MEN1, MGAT5, MKLN1, MPRIP, MRPL49, MRTFB, MUSK, MXRA7, MYH15, N4BP1, NAGK, NDC1, NDUFA2, NECTIN1, NFE2L1, NKX6-1, NNMT, NPLOC4, NSL1, NTSR1, ORC5, OXA1L, PAIP2B,
PCDHB13, PCYOX1, PDGFB, PGAP6, PHF7, PIGC, PIK3C3, PLA2G15, PLOD1, PLSCR4, POFUT2, POU4F3, PPIA, PPP1CC, PPP1R7, PPP3CB, PRIM2, PROS1, PRPS1L1, PSKH1, PSMB8, PSMC4, PSMG2, PVR, PYGB,
PYGL, RAB11FIP3, RAB27B, RAB2A, RABL3, RAPGEF1, RBMXL2, REEP2, RGR, RGS11, RNF10, RPA2, RPL12, RPL13A, RPL15, RPL21, RPL23A, RPL27, RPL30, RPL31, RPL32, RPL34, RPL37, RPL41, RPL6,
RPL7A, RPL9, RPLP0, RPLP1, RPS10, RPS12, RPS13, RPS18, RPS19, RPS23, RPS24, RPS29, RPS3A, RPS4X, RPS6, RPSA, RRH, RXRB, SEMA3B, SEPTIN2, SHC1, SKIC2, SLC12A5, SLC18A3, SLC25A14,
SLC35E2A, SLC39A1, SLC39A9, SLC6A13, SLC6A2, SLC9D1, SNIP1, SPAG7, SPX, SRP14, TAPBP, TAPBPL, TAS2R13, TBL1X, TBX4, TCP11, TERF2, THOC5, TMCO1, TMEM14A, TMEM208, TMEM94, TMLHE, TNFSF8, TPI1,
TPT1, TRIM3, TRMO, TSPAN14, TSR2, TXNRD1, UBAP1, UBE2L6, UBOX5, UNC13B, UNC45A, UPK1A, USP11, UTF1, VDAC3, VPS33B, VPS39, VRK3, WDFY3, WNT11, WRAP73, WWOX, YEATS2, ZNF576, ZNF613
